SPAG8
Homo sapiens, CM4AI KOLF21J CRISPRi Gene Perturbation Atlas, Harmonizome

Up-regulated genes (245):
ABCA12, ABCA7, ABCG4, ACOT4, ACSBG2, ADAM2, ADH1A, AGBL1, AHI1, AKAP14, ALAS2, ALG10B, ALLC, AMD1, AMIGO1, ANGPTL3, ANGPTL7, ANKLE2, ANKRD33, ANXA8, AOC3, AP3M1, APLNR, APOA2, APOBEC3H,
AQP1, ASPA, ATP10B, ATP5PD, BBC3, BOLA2, BRD10, BTBD9, C1orf105, C1QTNF9, C2CD4B, C5orf24, C5orf46, C6orf118, CA6, CAPN14, CCL27, CCN5, CCR6, CCR9, CCT3, CD38, CD79B, CD8A, CDH17,
CDH5, CDKN2B, CES5A, CHGA, CKM, CLCNKA, CLCNKB, CLDN9, CNTF, COPZ2, COX7A1, CX3CL1, DBF4, DCST1, DDC, DDO, DERPC, DNAAF6, DNAJB13, DPYD, DSE, DSEL, DSG3, DUSP19, DYNLT4,
ELOVL3, EPHX1, ESM1, ESPNL, FABP12, FABP9, FADS6, FAM153A, FAM240A, FAM90A1, FBXO15, FBXW12, FGF21, FGFBP1, FGL2, FIBIN, FIG4, GAL3ST4, GATAD1, GGPS1, GH2, GK3, GNGT2, GUCY2D, H2AC1,
HARS1, HMGCS2, HNF1A, HSPB9, HTR3E, ICE1, IL40, ING5, IRF4, ITGAM, KDM4C, KIF19, KL, LCN12, LCNL1, LCOR, LOC114841035, LPA, LRRC25, LRRC56, LST1, LVRN, LY6H, MAJIN, MAPK8IP2,
MC5R, MDGA1, MEFV, MEGF10-DT, MEIOSIN, MKRN3, MMP12, MMP20, MOGAT3, MPL, MRPL24, MSX1, MTNR1B, MYL10, MYOM2, MYOM3, NAT16, NCCRP1, NFATC1, NLRP14, NTN5, NWD1, OCIAD2, ONECUT3, OR4D9,
OR4M2, OR52E5, PARP15, PAX2, PCDHB13, PGAM4, PIRT, PLEKHM2, PLVAP, POMC, POU3F2, POU4F1, PRDM6, PROZ, PRRT1B, RAB31, RAB40AL, RAMP1, RASSF10, RBM44, REEP1, RGPD3, RGS21, RIMBP2, RO60,
ROBO4, ROPN1B, RYBP, S100A1, SACK1G, SCGB1A1, SERPINA5, SGCG, SKOR2, SLC22A24, SLC39A12, SLC39A5, SLC6A18, SLC7A9, SLC9A8, SLCO2B1, SMAP2, SMPD3, SPATA16, SPI1, SPMIP1, SPO11, ST18, STX17, STXBP5,
TAF9B, TAFA3, TALDO1, TAS2R19, TAS2R42, TAS2R5, TBC1D26, TBX22, TBXT, TEDC1, TENM3, TGM3, THBS2, THRSP, TIAM1, TMEM139, TMEM151A, TMEM165, TMEM235, TMEM31, TMEM86A, TOMT, TRAF3IP3, TRIM7, TRIM74,
TRIP4, TRPV3, TUBGCP6, TXNDC17, UBQLNL, UNC45B, UPB1, USP48, VTN, WDFY4, WDR64, WDR93, WT1, XPO7, ZAR1L, ZC3H11D, ZNF467, ZNF641, ZNF835, ZSCAN4
